6hr propylthiouracil
Rattus norvegicus, Enrichr library TG GATES 2020

Set type: genes differentially expressed in rat or human cells and tissues after a compound
Resource: https://toxico.nibiohn.go.jp/english/

Genes (48):
Acyp1, Agxt2, Ak4, Akr7a3, Aox1, Arpc4, Ca2, Ccnd1, Csad, Ctps1, Cyfip2, Dnajc12, Dnmbp, Efna1, Entpd5, Ephx2, Esrrg, Exosc3, Fxyd1, Gadd45a, Gclc, Gne, Hmgcr, Htatip2, Ifgga2l1,
Lcn2, LOC102546992, LOC501038, Maff, Mfap3, Myc, Nek1, Osgin1, Pdk4, Pilra, Popdc2, Rps24, Rrp8, Sigmar1, Srxn1, Stac3, Sync, Tln2, Tmem62, Txnrd1, Xrn1, Zfand2a, Zfp35-ps1
